Organism: Homo sapiens
Source: Harmonizome dataset LINCS L1000 CMAP Chemical Perturbation Consensus Signatures
Set type: small molecule perturbation
Association: gene-small molecule associations by differential expression of gene following small molecule perturbation
Measurement: gene expression by L1000 assay

Increased expression (175):
LRRC47, PANK4, S100A12, MEST, RNPS1, GMEB2, C1orf216, PEX14, DUT, ZBTB17, CHERP, PPIE, IL1RN, NCF1C, C1orf159, PRL, ZNF668, TBX21, UBXN6, DNTTIP2, CCNE1, INTS15, PF4V1, PARK7, KIAA0930,
FGFR4, BASP1, MFN2, ERLIN1, SLC6A12, KLRF1, H2BC12, LCN2, TAX1BP3, DNAJC11, CXCR2, DFFB, SFI1, HACL2, ATXN10, PIAS4, ZNF148, OTOR, AMACR, DHRS1, NSD1, FRAT1, CD300C, BABAM1, HEXA,
FPR2, RANBP3, NAV3, FPR1, IL2RB, ZNF142, C11orf68, SLCO1B3, IL7R, NCDN, TOP3A, GP2, CEP63, SCNN1D, BIK, MYCL, CAMKK2, VPS37C, GPATCH3, ARFRP1, USP48, OBI1, AOAH, BCAT2, MEPCE,
NUDCD3, PI4KB, FCN1, ZGPAT, PLEKHA5, POLR3B, FOXM1, EIF3L, TXK, NCAM1, ASCL3, LIPC, BMP8B, NNAT, ZNF606, NUDT15, DRAP1, GZMH, OSBPL10, MORC2, FEN1, CACNA2D3, CAMTA1, RABGGTA, PGAP3,
ZBTB48, AAR2, YARS2, AGO4, SARS2, SLC34A1, SLC25A30, VARS1, CDC34, RNF187, DDX41, CXCL1, IFITM2, KIAA0319, PRF1, MSL1, TCEA2, INTS6, PRR36, CCDC9, ACP3, MAN1B1, PIK3CB, GARS1, RCC1L,
ZNF287, COL16A1, ERBB4, ZNF444, BRD9, REG3A, PTCD1, MTG1, CIC, PLEKHG3, GZMB, ADGRE3, FGR, AP3M2, JUND, PARL, ZBTB7C, S100A8, EIF3D, ZNF574, CTSF, VWA1, ARFGAP2, HBD, TRIM58,
BRDT, XCL1, ULK2, ANGEL2, YARS1, PKN1, TSPAN4, ZPBP, HMGXB4, P2RY13, CCDC81, CSNK1E, OPCML, PID1, CMPK1, TSKS, TJAP1, MCM5, SLC22A17, NUP88, GYG1, PARG, EPHB3, DDX4, ABCC10

Decreased expression (211):
ID2, TSPAN3, POLR2K, EML4, PDCD6IP, PPP4R4, UQCRH, RBBP4, MTARC2, SDHB, ASH1L, UBFD1, ELAC1, MPV17, HSPE1, RIDA, IGBP1, CHPT1, RAB1A, SENP7, ADORA3, AUH, TRAM1, LIMD1, NCBP1,
MSR1, MOB4, GDE1, EIF2S3, ACP1, TMEM230, LAPTM5, TXN, DAD1, HSBP1, SLC16A10, RAB5C, SELENOT, CD164, REPS1, DAZAP2, RPRD1A, WDR48, PRDX1, SRSF10, COX7B, TAF9B, NAAA, GLUD2, RNFT1,
NDUFV2, MYCBP, DHRS2, GAB1, MPC2, ZNF207, SLCO1C1, SRSF1, MPC1, PRKRA, LSM3, PDE8A, SCIN, ATP5PD, CLIC4, PDE6D, ZNF224, MRPL13, GTF3C3, ENY2, DNAJC10, ATP6V1C1, ACAA2, AP1S1, IMPG2,
ATP6V1H, TSPAN6, JAKMIP2, PPP6C, CHMP5, BPNT2, ANKFY1, SH3GLB1, SMIM8, CANX, CNIH3, GHITM, RPS6KA3, SLC16A1, ATP5F1C, RAB4A, CYB5B, METAP2, TSPO, PSMD10, FHL1, PDK4, PIGP, PHC3, CREBZF,
NUTF2, MRPL18, MATR3, ECHDC1, RPL23AP32, TAAR3P, MAPKAPK5-AS1, CDC50A, ELOC, ZNF195, UBR5, GTF2H1, PDCD6, YIPF5, ATP1B2, IPO7, CDKL3, SLC22A6, PRNP, FCGBP, SNX5, SS18, ORC3, LPXN, S100B,
DEPDC1B, ACOT13, OSTF1, SYNGR2, ARL1, PHF20L1, PEX13, PHAF1, EIF5, TANK, S100A4, DDT, ITGA6, MS4A4A, POLR2J2, CLDND1, AGO2, IARS2, PMP2, NAA35, ABHD3, HSPA4, LYPLA1, RBMS2, ALDH18A1,
FKBP5, CYB5A, PAICS, GNG5, TMLHE, LAIR1, FGF1, RND2, SIGLEC8, BTBD18, RGS1, PGK1, PCDHGB5, UBE2B, COX5B, TMEM14B, IFT57, MBTD1, KITLG, SPTBN1, MST1R, SSR1, ZFYVE21, ME2, MDH1,
MKRN3, ANKS1B, MORC4, TREM2, CTTN, IQGAP2, TMEM135, OLR1, SSBP1, NOLC1, CCDC30, C1QBP, PEX3, AQP7, OGT, ATP6V1G1, TAF1, MAOA, CAPN7, MEP1B, BET1L, CTNNB1, MAIP1, MARCHF5, ATP1B3,
SOD1, AGPS, SCD, FAS, CDK7, TMED10, NDUFS1, MAGOH, ATP5MC3, RSL24D1, NUDT21

Set: BRD-K17136501
